Huntington's disease DOID-12858 mouse GSE3248 sample 726
Mus musculus, Enrichr library Disease Perturbations from GEO

Study: GSE3248
Set type: genes differentially expressed in disease samples or models against controls
Resource: http://www.ncbi.nlm.nih.gov/geo/

Up-regulated or higher (372):
Aamp Abca1 Acyp2 Akr1a1 Aldoa Alg2 Anapc5 Anxa5 Ap2m1 Apod Apoe Aqp4 Arf1 Arglu1 Arhgdia Arl2bp Arl6ip5 Arpc2 Astn1 Atad2b Atp11a Atp5c1-ps Atp5f1a Atp6v0c Atp6v1c1
Atp6v1d Atp6v1e1 Atp6v1g1 Atp6v1h Atxn10 B2m Basp1 BC005537 Bex1 Bex4 Bmi1 Bnip3l Bpnt2 Brox C1qa C1qc C78339 Cadps Calb2 Calm1 Cbx4 Ccnl2 Cct4 Cct7 Cd164
Cd63 Cd99 Cdc42 Celf4 Chchd10 Cirbp Clptm1 Cntn1 Comt Cox5b Cox6a1 Cox6c Cox7a2 Cox7a2l Cpe Crebbp Csde1 Csnk1a1 Cst3 Ctbp1 Ctsd Ctss Dctn1 Dctn6 Ddb1
Ddx17 Ddx5 Dhx36 Dnaaf10 Dnaja1 Dnajc7 Dstn Dyrk1a Eef1a1 Eef1a2 Eef2 Ehmt2 Eid1 Eif1 Eif2s3x Eif3c Eif3j1 Eif3m Enpp2 Ergic3 Esd Fam13b Fbxo21 Fkbp1a Flot1
Fmc1 Ftl1-ps2 Rufy3 Fyn Gabarap Gabarapl1 Gdi1 Gfap Gm11353 Gm11847 Gm15772 Gm6570 Gm9292 Gnai2 Gnb1 Gnb2 Gng3 Gpi1 Gsk3a Gstp1 Gtf2a1 H2az1 H3f3a H3f3b Hif1a
Hint1 Hk1 Hmgn1 Hnrnph1 Hprt1 Hsbp1 Hsp90ab1 Hspa8 Hspd1 Idh3g Igf1r Igfbp2 Igsf10 Itm2c Jund Kdelr1 Klc1 Laptm4a Leng8 LOC674800 Lrrc58 Ly6h Macf1 Map1lc3a Mapt
Marchf6 Marchf7 Marcks Mff Mir686 Morf4l1 Morf4l2 Pfn2 Mt1 Mt2 Mt3 Psap Mtpn Mycbp2 Ncam1 Ncdn Ndfip1 Ndn Ndufa11 Ndufa7 Ndufb5 Ndufb9 Nfix Nfya Nfyb
Nisch Npm1 Nsg2 Nucleolin Nudt19 Oaz2 Ogt Pabpn1 Pafah1b1 Paip2 Pcbp1 Pcbp2 Pcsk1n Pdha1 Pdhb Pdia3 Peg3 Pgrmc1 Phyh Pisd Pkia Pld3 Plekha5 Polr2a Polr2m
Ppia Ppp2cb Prdx1 Prdx6 Prdx6b Prepl Prkacb Prkar1a Prkar1b Pkd2 Psat1 Psma2 Psma3 Psma6 Psmd1 Ptgds Ptp4a1 Ptprn Puf60 Rab18 Rab24 Rab5a Rabac1 Rac1 Rack1
Rad21 Ranbp1 Rap1gds1 Rasgrf1 Rbbp4 Rbm3 Rbm42 Rbx1 Rdx Reep5 Reln Resp18 Retreg1 Rev3l Rhob Rnasek Rnaset2a Rnf10 Rnf11 Rnf14 Rnf141 Rogdi Romo1 Rpl10 Rpl10a
Rpl13 Rpl19 Rpl21 Rpl22l1 Rpl23a Rpl24 Rpl27a Rpl28 Rpl3 Rpl34 Rpl36 Rpl37 Rpl41 Rpl5 Rpl6 Rpl7 Rpl7a Rpl8 Rplp0 Rplp1 Rps10 Rps11 Rps15a Rps16-ps2 Rps17
Rps18-ps6 Rps2 Rps23 Rps24 Rps26 Rps27a Rps27rt Rps28 Rps3 Rps3a1 Rps4x Rps5 Rps6 Rpsa-ps10 Rraga Rsrp1 Rtn1 Saraf Satb1 Scg5 Scoc Sdhc Sec61a2 Sec61g Selenot
Serinc1 Serpina3n Sft2d1 Sgk1 Sgta Slc22a17 Slc25a4 Slc4a3 Slc6a15 Slc7a5 Smarca2 Snap47 Snhg11 Snrpe Snu13 Snx3 Sod1 Sp3 Sptbn1 Sqstm1 Srebf1 Srsf11 Srsf2 Srsf5 Ssbp2
Stx12 Suclg1 Sumo1 Sumo3 Syp Syt1 Tbca Thra Timp3 Tmed7 Tmem50b Tmem59 Tmsb10 Tmsb4x Tmx1 Tmx2 Trappc2l Tro Ttc3 Ttr Tuba1a Tuba1b Tubb2a Tyrobp Uba2
Ube2d3 Ube2n Ubl5 Ubqln2 Uchl1 Uqcrc2 Usp22 Usp48 Vamp2 Vbp1 Vcp Vopp1 Vps28 Wbp2 Wrnip1 Wsb1 Xist Zfand6 Zfr Zkscan1 Zranb2 Zwint

Down-regulated or lower (228):
Glrb, Stk40, Cystm1, Gabrd, Mef2d, Rnf112, Tiam1, En2, Sptan1, Hr, Cbln1, Btg1, Crhr1, Atp2b2, Pcp2, Ahcyl1, Paqr7, Ckb, Septin5, St8sia5, Neurod1, Nsf, Ift88, Ddx3y, Vsnl1,
Snrk, Ccndbp1, Rgs8, Fam107b, Btbd3, Slc1a6, Pkm, H1f0, Ca4, Sparcl1, Bsg, Spop, Chgb, Ptms, Nptn, Arpc4, Thy1, Bcar1, Dbi, Gm4983, Gdf10, Cck, Itm2b, Washc2, Slc20a1,
Prnp, Pvalb, Dvl1, Mpp3, Pcp4, Ywhah, Nrep, Jtb, Atp6v0e2, Dock9, Pcyt2, Gm3724, Tmem70, Ca2, Atp1b3, Anxa6, Nptx1, Tmem119, Calb1, Pura, Nab1, Septin4, Sptbn2, Ca8, Plk3,
Pagr1a, Eno2, Cacna1a, Camk2b, Fkbp8, Cfl1, Kcnk1, Hnrnpm, Tubb4a, Stmn3, Atp2a3, Nr1d2, Cerk, Ly6c1, Pspn, Ppp3ca, Hba-a2, Ndufb8, Cxxc5, Ctrb1, Sema7a, Il16, Gabbr1, Acyp1, Spock2,
Sez6l, Ppp1cc, Ubp1, Myh14, Stmn1, Scn1b, Arf5, Id2, Tuba4a, Bmp1, Fez1, Cldn5, Dipk2a, Sprr1b, Stmn2, Nomo1, Ank1, Atp2a2, Nab2, Prkcd, Calm2, Ptprr, Lhx1, Stub1, Ak4,
Etv1, Eif4g3, Kcna1, Prkcg, Zdhhc14, Pacsin1, Epn2, Tspan9, Snap25, Dynlt1a, Itpr1, Doc2b, Gstm1, Jarid2, Ppp1r17, Mybpc3, Clip1, Zic1, Ablim1, Stxbp1, Ypel3, Rmdn3, Gabra6, Grb2, Ntsr2,
Lgi4, Septin7, Ackr1, Fth1, Thrsp, Ptpn22, Psd, Aco2, Wsb2, Slc32a1, Tuba3b, Patj, Foxo4, Nkiras1, Rtn4, Inpp5k, Schip1, Dab2ip, Hpcal1, Retreg2, Kit, Copg1, Fam117a, Mapk12, Ski,
Penk, Hbb-b1, Homer3, Nsg1, Serpini1, Qdpr, Abhd16a, Ubc, Atl2, Cacna1g, Slc25a25, Cdk16, Kctd12, App, Rflnb, Plp1, Arl6ip1, Gpm6b, Ndrg3, Coro2b, Tef, Adh7, Kitl, Dusp1, Pcdhga10,
Inpp5a, Pard6a, Scd1, Gpr37l1, Inpp5j, Crtam, Ubb, Itih3, Pitpnm1, Arhgef7, Gad1, Rnf19b, Grid2, Cox7c, Kcnma1, Mobp, Hba-a1, Fads1, Dnm1, Aldoc, Adam11, Hbb-b2, Tmem229b, Mtch2, Slc6a1,
Hopx, Rundc3a, Slc6a9
